Organism: Homo sapiens
Source: Enrichr library HDSigDB Human 2021
Set type: gene signatures collected for Huntington's disease research
Resource: https://www.hdinhd.org/

Genes (1330):
AAK1, ABCA2, ABCA3, ABCA9, ABCD1, ABHD14B, ABL1, ABLIM1, ACACB, ACAD10, ACADM, ACADSB, ACADVL, ACAP3, ACO2, ACSL1, ACVR1B, ADAM10, ADAM15, ADAM19, ADCK2, ADCY9, ADD1, ADD3, ADGRA2,
ADGRA3, ADNP, AFAP1, AFF1, AFF2, AGBL5, AGO1, AGO2, AGO4, AGPAT3, AHDC1, AHI1, AK3, AKAP13, AKT2, ALDH3B1, ALDH3B2, ALDH5A1, ALDH6A1, ALKBH8, ALMS1, AMBRA1, AMER1, AMIGO1, AMOTL1,
ANAPC5, ANGPT1, ANK3, ANKRD35, ANKRD44, ANKRD46, ANKRD52, ANO6, ANTXR1, ANXA6, AOC3, AP2A2, AP2B1, APC2, APCDD1, APH1B, ARB2A, ARHGAP10, ARHGAP19, ARHGAP20, ARHGAP28, ARHGAP29, ARHGAP31, ARHGAP32, ARHGAP35,
ARHGAP42, ARHGEF10, ARHGEF11, ARHGEF12, ARHGEF17, ARHGEF19, ARHGEF28, ARHGEF39, ARHGEF40, ARID1A, ARID1B, ARID2, ARIH1, ARL15, ARMC10, ARMCX2, ARMH3, ARNT, ARPIN, ARRB1, ARRDC4, ARSB, ARSG, ASAH2, ASAP2,
ASB1, ASH1L, ASPM, ASRGL1, ATE1, ATF7, ATF7IP, ATG14, ATG2A, ATL3, ATMIN, ATOH8, ATP1B2, ATP2B4, ATP7A, ATP8B2, ATRNL1, ATXN1L, ATXN7L3B, B4GALT6, BACE1, BACH1, BAG4, BAHCC1, BAHD1,
BAZ2A, BBS1, BBS9, BBX, BCAS3, BCKDK, BCL2L11, BCL2L13, BCL9, BCL9L, BCOR, BCORL1, BCR, BICC1, BICD2, BICRAL, BIRC6, BIRC8, BLMH, BMF, BMI1, BMPR1A, BNC2, BPHL, BPTF,
BRPF3, BSDC1, BTBD1, BTBD2, BTBD3, BTBD7, C1QTNF1, C2CD2, C2CD3, CA13, CAB39L, CALM2, CALM3, CAMK1D, CAMK2G, CAMKK1, CAMSAP1, CAND1, CAND2, CAPN1, CAPN2, CAPN5, CARD6, CARF, CASK,
CASKIN2, CASTOR1, CASTOR2, CASTOR3P, CBFA2T2, CBLB, CBX2, CBX5, CBX6, CCDC181, CCDC50, CCDC85C, CCNJ, CCNY, CCSER1, CD99L2, CDAN1, CDC42BPA, CDC42EP1, CDH17, CDK12, CDK14, CDK19, CDK5RAP2, CDKL5,
CDKN1B, CDKN2D, CDON, CEP104, CEP170, CEP350, CEP68, CEP97, CERK, CFAP97, CFH, CGGBP1, CHD3, CHD6, CHD8, CHD9, CHMP1B, CHMP1B2P, CHP1, CHTF8, CIRBP, CKAP5, CLDN34, CLEC16A, CLIP1,
CLYBL, CMBL, CNOT1, COA5, COA8, COIL, COL3A1, COL6A1, COLEC12, COMMD3-BMI1, COPG2, COQ8A, CPD, CPT1A, CPT2, CRAT, CRBN, CREB1, CREB3L1, CREB3L2, CREBRF, CRKL, CROT, CRTC1, CRY2,
CRYBG1, CRYZ, CSAD, CSGALNACT1, CSNK1D, CSRNP2, CSRP1, CSRP2, CTC1, CTCF, CTDSP1, CTDSP2, CTDSPL, CTIF, CTNNAL1, CTNNBIP1, CTNND1, CTPS2, CTXN1, CUX1, CXXC5, CYFIP1, CYP26B1, DAB2, DAB2IP,
DBN1, DCAF17, DCAF5, DCAF7, DCLK1, DCTN1, DCTN4, DDI2, DDX6, DECR1, DECR2, DEF8, DENND1A, DENND2A, DENND4C, DENND5A, DENND5B, DEPDC5, DERPC, DFFA, DGKZ, DHX30, DICER1, DIP2A, DIP2B,
DIPK1A, DIXDC1, DLG4, DLG5, DLX1, DLX2, DNAJB14, DNAJC14, DNAJC28, DNM1, DNMBP, DOCK1, DOCK7, DOCK9, DOP1A, DPP8, DPY19L3, DSP, DSTYK, DUSP11, DYNC2H1, DYNC2LI1, DYRK2, EBF1, ECPAS,
EEF1A1, EEF1A1P5, EEF2, EEF2K, EHD2, EHD3, EHMT2, EIF4B, EIF4EBP2, EIF4G2, ELAC1, ELF4, EMB, EML4, EML6, ENOX2, EP300, EP400, EPB41, EPB41L1, EPHB3, EPHB4, EPHB6, EPN2, EPN3,
ERBIN, ERC1, ERC2, EVC, EVI5L, EXOC2, EXOC3, EXOC4, EXOC6B, EXOC7, EXT2, EZH1, F8, FAAP100, FAM117B, FAM120A, FAM120C, FAM168A, FAM168B, FAM20B, FAM234A, FAM53B, FAM53C, FAM76A, FANCI,
FARP2, FAXC, FBH1, FBXL18, FBXL20, FBXO10, FBXO21, FBXO3, FBXO31, FBXO32, FECH, FEM1A, FGD1, FGD4, FHIP1A, FHOD1, FKBP15, FLII, FLOT1, FLOT2, FMNL2, FMNL3, FNBP1L, FOXC1, FOXK1,
FOXO1, FOXO4, FRYL, FURIN, FZD1, FZD2, FZD4, GAB1, GABPB2, GAL3ST1, GALNT1, GAMT, GANC, GAPVD1, GAS1, GATAD2B, GCC1, GCC2, GDI1, GLI2, GLI3, GLIS2, GLOD4, GLRX, GLT8D2,
GLUD1, GLUD2, GLYR1, GMCL1, GMCL2, GNA13, GNAI2, GNAO1, GNB1, GNG7, GNPAT, GOSR1, GPALPP1, GPAM, GPC2, GPD1L, GPR161, GPRC5C, GPSM1, GPSM2, GREB1L, GSK3B, GSTM1, GSTM2, GSTM5,
GTF2I, GTF3C1, GTF3C4, GTPBP1, GULP1, GZF1, H1-0, H2AX, H3-3A, H3-5, HACD4, HADH, HADHA, HADHB, HBP1, HCFC1, HDAC11, HDAC6, HDAC8, HDGFL3, HEATR5B, HECTD3, HECTD4, HEG1, HELZ,
HIF1AN, HIP1, HIPK1, HIPK2, HIPK3, HIVEP1, HLCS, HLX, HMBOX1, HMGXB4, HNRNPR, HOPX, HS2ST1, HTT, HUWE1, ICA1L, IDS, IFT122, IFT140, IFT172, IFT70A, IFT70B, IGF2BP3, IL6ST, ILF3,
INPP5F, INVS, IP6K1, IPO9, IQCE, IRS1, ISCA1, ITPKB, ITPR3, ITPRID2, IVD, JADE2, JAK2, JARID2, KALRN, KANK1, KANK2, KAT2B, KAT6A, KAT6B, KATNAL1, KCTD12, KCTD17, KCTD20, KDM2A,
KDM2B, KDM3B, KDM4C, KDM5B, KDM5C, KDM5D, KDM6A, KDM6B, KDM7A, KIAA1549, KIAA1958, KIDINS220, KIF13A, KIF13B, KIF14, KIF16B, KIF1B, KIF21B, KIF3B, KIF3C, KIF9, KIFAP3, KIFBP, KIZ, KLC4,
KLF11, KLF3, KLF7, KLHDC10, KLHL11, KLHL18, KLHL27, KLHL5, KMT2C, KMT2E, KNSTRN, KNTC1, KPNA6, KREMEN1, KXD1, KYAT1, L3MBTL3, LANCL2, LASP1, LCOR, LGR4, LIG3, LIMCH1, LIMD1, LINGO3,
LIX1L, LMLN, LMNB1, LMTK1, LNPEP, LONP2, LPAR4, LRBA, LRP1, LRP4, LRP6, LRRC41, LRRC56, LRRC61, LRRCC1, LRRK1, LRRK2, LRSAM1, LTN1, LUZP1, LYNX1, LYNX1-SLURP2, LYSMD1, LZTS3, MACF1,
MACROD1, MACROH2A2, MADD, MAGEE1, MAML3, MAN1A2, MAN1B1, MAN2A2, MAP1A, MAP2K4, MAP3K12, MAP3K3, MAP3K7, MAP4K4, MAPK14, MAPK3, MAPK8IP1, MAPKAP1, MAPRE2, MAPRE3, MARCHF2, MARCHF3, MARCKS, MARK2, MB21D2,
MBD5, MBNL3, MBTPS1, MCCC2, MCM9, MDC1, MDP1, MEAK7, MECP2, MED14, MED16, MED22, MED25, MEGF8, MEGF9, MEIS1, MEX3A, MEX3B, MFSD8, MGAT3, MGAT4A, MGRN1, MGST3, MID1, MID2,
MIDEAS, MIDN, MIMS1, MINDY2, MINDY4, MLEC, MLXIP, MMP15, MMS19, MOB3B, MOSPD3, MPDZ, MPND, MPP2, MPST, MPV17L, MRAS, MRNIP, MRRF, MRTFA, MRTFB, MSH2, MSI2, MSL1, MSL2,
MSRB3, MT1X, MT2A, MTCL2, MTMR1, MTMR12, MTMR14, MTMR3, MTMR4, MTMR9, MTOR, MTR, MTURN, MVB12B, MXD4, MYCBP2, MYLIP, MYO18A, MYO6, MZF1, N4BP1, NACC1, NACC2, NADK2, NATD1,
NAV1, NBEA, NCAPD2, NCBP3, NCOA1, NCOA2, NCOA3, NCOA6, NCOR1, NCOR2, NDRG3, NDST1, NDUFAF3, NDUFS1, NEDD4, NEK4, NEK6, NEK7, NEK9, NEURL4, NF2, NFATC3, NFIA, NFIC, NFIX,
NFS1, NGLY1, NHSL2, NICN1, NIN, NIPAL3, NIPBL, NIPSNAP2, NISCH, NME5, NNT, NOTCH1, NOTCH2, NPHP1, NR2C2, NRBP1, NRIP1, NRP1, NSD1, NSD2, NSD3, NSUN3, NUDT4, NUMA1, NUP205,
NXN, NXT2, NYNRIN, OCRL, OGFOD1, OMA1, ORAI2, ORAI3, OSBPL1A, OTUD7B, OXCT1, OXR1, OXSM, PACS1, PACS2, PAFAH1B1, PAFAH2, PAK1, PALM, PAPSS1, PARD3, PARD3B, PARVA, PATJ, PAX9,
PBRM1, PBX1, PBX3, PCBP4, PCDHGC3, PCGF2, PCIF1, PCM1, PCNX1, PCYT1A, PDE6D, PDE7A, PDIK1L, PDK2, PDP1, PDPK1, PDPK2P, PDPR, PEG10, PFKM, PGAP6, PGGT1B, PGM2L1, PHACTR2, PHC1,
PHC3, PHF19, PHF21A, PHF8, PHKA2, PHKB, PHLPP1, PHYH, PI4KA, PIAS1, PIAS3, PIEZO2, PIGQ, PIK3C2A, PIK3C3, PIK3IP1, PIK3R2, PIK3R3, PINK1, PIP4P2, PIP5K1C, PJA2, PKD1, PKN1, PLAG1,
PLCB3, PLCD1, PLCL1, PLEC, PLEKHA2, PLEKHA8, PLEKHA8P1, PLEKHG1, PLEKHG4, PLEKHG5, PLSCR3, PLSCR4, PLXNA3, PLXNB2, PLXND1, PNKD, PNRC2, POC1B, POFUT3, POGZ, POLA1, POLR2A, POLR2M, POLR3GL, POU2F1,
POU6F1, PPIP5K1, PPL, PPP1R13B, PPP1R21, PPP1R26, PPP1R9B, PPP2R3A, PPP2R5A, PPP2R5D, PPP3CA, PPP4R1, PPP6R2, PPP6R3, PPTC7, PRDM2, PRDX2, PRELP, PRKACB, PRKD3, PRKRA, PROX2, PRPF8, PRPS2, PRR11,
PRR12, PRR14L, PRRC2A, PRRC2B, PRRX1, PRTG, PSD3, PSKH1, PSME4, PTAR1, PTCH1, PTGFR, PTGFRN, PTK2, PTPDC1, PTPN11, PTPN14, PTPRA, PUM1, PXMP4, PXN, PYGB, PYGO1, QKI, R3HDM2,
RAB11FIP2, RAB11FIP4, RAB11FIP5, RAB14, RAB32, RAB3D, RAB3GAP1, RAB3IL1, RAB43, RAB5B, RABGAP1, RAD54L2, RAF1, RALGAPA1, RALGAPA2, RALGAPB, RALGDS, RANBP6, RAP2A, RAP2B, RAPGEF1, RAPGEF6, RARA, RASSF3, RBFOX2,
RBL1, RBL2, RBM15B, RBM41, RBMS2, RBMS3, RBSN, RCAN3, RCOR1, RDX, REEP3, RELL1, RERE, RFNG, RGL3, RGMA, RGS12, RHOT1, RHOU, RIC1, RIN3, RMND5A, RNF122, RNF144B, RNF145,
RNF214, RNF216, RPAP1, RPGRIP1L, RPRD2, RPS6KA5, RSRC1, RUBCN, RXRA, S100PBP, SALL2, SAMD14, SBF1, SBF2, SBK1, SCAF8, SCAPER, SCCPDH, SCRN3, SDHA, SEC14L1, SEC16A, SEC22C, SECISBP2L, SELENON,
SELENOP, SEMA3F, SENP1, SENP7, SEPTIN11, SEPTIN6, SEPTIN8, SERHL, SERHL2, SERTAD2, SERTAD4, SESN1, SESN3, SETD1B, SETD5, SETD7, SFMBT1, SFMBT2, SFT2D2, SGPP1, SGSM2, SH2D3C, SH3BGRL, SH3BP5, SH3D19,
SH3PXD2A, SH3PXD2B, SH3RF1, SHOC2, SHROOM3, SIDT2, SIK2, SIK3, SIN3A, SIPA1L1, SIX1, SIX4, SKI, SKIDA1, SLAIN2, SLC12A6, SLC16A4, SLC25A12, SLC25A16, SLC30A1, SLC9A6, SLC9A9, SLMAP, SMAD3, SMAD4,
SMAD5, SMARCA1, SMARCA2, SMARCA4, SMARCC1, SMARCC2, SMARCD1, SMARCD2, SMG6, SMO, SMPD3, SNED1, SNN, SNRK, SNTB2, SNX27, SNX29, SNX29P2, SNX33, SORBS1, SORBS3, SORL1, SORT1, SOS1, SOS2,
SOX12, SOX4, SOX5, SP1, SPACDR, SPAST, SPECC1L, SPG11, SPIDR, SPIN1, SPIRE1, SPON2, SPTAN1, SRCAP, SRGAP2, SRP68, SRR, SSBP2, SSBP3, SSH1, SSPN, ST3GAL2, ST3GAL3, ST3GAL4, ST3GAL5,
ST8SIA2, STAG1, STAMBP, STAT5A, STAT5B, STAU1, STAU2, STIM1, STK24, STK3, STK36, STON1, STON1-GTF2A1L, STRADB, STRN, STX17, STX2, SUCLG2, SUFU, SYMPK, SYNE1, SYNE3, SYNPO, SYNRG, TAB2,
TAF6, TANC1, TAOK2, TBC1D14, TBC1D16, TBC1D32, TBC1D4, TBC1D5, TBC1D9B, TBCD, TBCK, TBL1XR1, TBX18, TCAF1, TCEANC, TCF12, TCF19, TCF7L1, TCTN2, TEAD2, TEF, TENT5B, TEP1, TET1, TET3,
TFCP2, TFDP2, TGFBI, TGFBRAP1, THRA, THSD7A, TICAM1, TIMP2, TLE3, TLE4, TLE5, TLN1, TLN2, TMCC2, TMEM127, TMEM131L, TMEM164, TMEM231, TMEM44, TMEM63A, TMEM64, TMEM94, TMPO, TNKS, TNKS2,
TNRC18, TNRC6B, TNRC6C, TOP2B, TP53BP1, TP53BP2, TRAK1, TRAM2, TRAP1, TRAPPC10, TRERF1, TRIB1, TRIM2, TRIM24, TRIM28, TRIM37, TRIO, TRIP11, TRIQK, TRMT2B, TRPC4AP, TRPS1, TSC2, TSHZ1, TSPAN17,
TSPYL1, TSPYL4, TSPYL6, TTBK2, TTC28, TTC3, TTC7B, TTC8, TTL, TTYH2, TTYH3, TUBGCP2, TULP3, TUT4, TUT7, TXNIP, UBA1, UBE2H, UBE2O, UBE3B, UBE4B, UBR1, UBR5, UBR7, UBTD2,
UBTF, ULK1, ULK2, UNC119B, UPRT, UQCC3, USF3, USP11, USP21, USP22, USP3, USP40, USP46, UST, UTY, VANGL1, VDR, VEZT, VMAC, VPS13B, VPS13C, VPS13D, VPS26B, VPS35L, VPS41,
VPS4A, VPS8, VWA8, WASF1, WASF2, WBP1, WBP1L, WDFY2, WDFY3, WDR13, WDR19, WDR35, WDR48, WDR7, WDR82, WDTC1, WIPF1, WIPF2, WNK1, WNK4, WRN, XIAP, XPC, XPO7, XPR1,
XTBD1, YBEY, YPEL1, ZBTB12, ZBTB14, ZBTB33, ZBTB37, ZBTB39, ZBTB4, ZBTB5, ZBTB8A, ZC3H4, ZC3H6, ZC3H7B, ZC3HAV1L, ZCCHC24, ZDHHC2, ZDHHC3, ZDHHC5, ZER1, ZFHX2, ZFP2, ZFP41, ZFP91, ZFPM2,
ZFTA, ZHX1, ZHX3, ZIC4, ZKSCAN5, ZKSCAN8, ZMIZ2, ZMYM2, ZMYM3, ZMYM4, ZMYND11, ZNF12, ZNF148, ZNF174, ZNF236, ZNF251, ZNF282, ZNF3, ZNF316, ZNF318, ZNF32, ZNF324, ZNF324B, ZNF358, ZNF362,
ZNF395, ZNF398, ZNF436, ZNF462, ZNF48, ZNF516, ZNF521, ZNF524, ZNF526, ZNF580, ZNF592, ZNF606, ZNF608, ZNF609, ZNF629, ZNF652, ZNF664, ZNF687, ZNF703, ZNF704, ZNF706, ZNF710, ZNF76, ZNF780A, ZNF821,
ZNF827, ZNF878, ZSCAN21, ZYG11B, ZZEF1

Gene list: Genes Down-Regulated In Loxapine Treated STHdhQ111 Vs Control GSE129143
Study: GSE129143
